Organism: Homo sapiens
Source: Harmonizome dataset LINCS L1000 CMAP Chemical Perturbation Consensus Signatures
Set type: small molecule perturbation
Association: gene-small molecule associations by differential expression of gene following small molecule perturbation
Measurement: gene expression by L1000 assay

Increased expression (308):
CD44 SFMBT1 ADTRP PCDHB1 SERHL2 TCIRG1 CA5BP1 RNF186 TNFRSF11A LINC01260 HNF4G GRIN2C SLC29A3 KIF5C PIP5K1A STX4 SIDT1 SLC25A1 PDE11A PTMA TACR2 ADPRH RPL6 EFNA3 ATP1B2
HLA-DOA CACNA1I LIMK1 TRIM46 CFAP44 BTNL2 ACD EIF4A1 EPB41L4A NELL2 LONRF3 ACE TRPM6 FABP7 RPS9 BPY2 AMBN PHEX IL17RC PAFAH2 MANBA GPA33 PIDD1 CASZ1 ATOH1
CACNA1F ANGPT2 TAS2R7 FOXH1 MAP3K10 DOCK3 RLBP1 SLC6A7 CS PAX6 ZNF669 RND2 ST6GALNAC4 LYZ ACADS DGKQ ATP6V0D1 DNAJC7 SNCB SV2A CD1B CLCA1 ETS1 GJC1 NKX2-5
RNASET2 SLC13A2 GAL3ST1 NTSR1 B3GALT1 COQ6 FCGBP PTGES3 TGFB2 KCNK7 SLC30A3 GDPD3 POLD1 EIF5A PIEZO1 GGA2 TAF6L BAIAP3 KLHL1 MAZ ADGRB2 DPY19L1P1 KCNA4 RNH1 SULT1B1
PLP2 KRT32 TOM1L2 IL36R KREMEN2 BTNL3 FGF2 ABCC1 ACSBG1 SLC5A7 OR1F2P FASN EDN2 IGFBP3 RXFP3 ZFYVE9 PLXNA3 GDPD2 HOXB9 DOC2A HSPB1 MYCNOS ECH1 IGFLR1 ADAM11
ANKH B3GNT4 RPS6KA6 PHKA1 ABCD1 KIAA0753 ZBTB48 HTR1D EFNA4 RHPN1-AS1 ADAM5 MUC3A KCNJ6 PDAP1 AGRP CACNG1 BCL2L11 POLE PPP1R17 TLE3 PGAP6 MEP1A SEC14L1P1 HIRIP3 SLC12A5
LORICRIN CHMP4A RAC3 MYBL2 MZT2A CLIC3 GPX4 TTC21B BCKDK SCAND2P OAZ3 DNM2 ADRA2B OR7C2 NONO PSMD8 TESK1 WNT10B P2RX2 GRIA1 DENND2A CHST5 EDDM3A SMG9 PFKFB4
WNT1 AMHR2 IQSEC2 FPR3 CDT1 NEURL1 BEST2 FBXL18 VAV2 SNX29 SEMA4G LIG1 TAGLN2 IGSF1 ITPKA GPS1 HPCAL1 SNF8 DGAT1 TRADD TSPO TREML2 TPSG1 CST5 CENPBD2P
COL9A3 BCO1 RSPH6A GUCA2B FAT1 PDK4 BTNL8 TGFB1 TP53AIP1 SCARB1 TAOK2 KRT76 TYROBP MYBPC1 SIT1 FBXL8 ABCC8 FRMD4A MPDU1 IL22RA1 DUSP1 PAN2 RASGRF1 NINL ST8SIA2
POLR2J2 RENBP TBX10 TEX13B APOL5 ACOT11 FIG4 SNAPC2 EDN3 RIMS3 HIF3A ATP6V1F CEBPA POLR2D P4HB HYDIN SLC8B1 ZSCAN5A GALR3 SNTA1 MLYCD ZSCAN2 ADAMTS13 PAX7 PRPF39
PPFIA2 EEF1A2 GUCY2C HIRA RPS6 FBXO41 OAZ1 CRYBA4 ADAM15 OR1A1 KLHDC8A NXPE4 NAGPA IBSP ADCY2 MTA2 MLN EGLN3 SLC7A10 APRT ADAT1 PRPSAP1 AAAS TAPT1 ZNF215
THRB ARHGAP44 MIA HOXB13 RASL10A TRNAU1AP SLC25A22 MCHR1 ARNT2 ERAL1 MCPH1 PGAP1 KLK15 ATP1B3 WHRN MAP3K19 PCNX2 H2AC14 PTPRF ALDH5A1 MNX1 GUCY1B2 KRT85 KIF22 RAD51B
SLC29A1 HIVEP3 DHX58 KCNQ3 TRHR PHLPP2 MARCKSL1 ZFP2

Decreased expression (187):
TPM1, VCAN, DHRS1, LRP6, DCN, BICC1, GUCY1B1, DEFB1, UFSP2, CCN4, MASP2, EGFL6, CXCL6, SERPING1, LUM, ITGA4, FRMD4B, NABP1, NRG1, VGLL3, PTGIS, CCND1, CDYL, TCEAL4, PTGFR,
ABI3BP, ARHGAP24, RECQL, CYTIP, ITGBL1, SVEP1, PTS, ESF1, ARID4A, CSNK1G3, LHFPL6, SNAI2, UFL1, C7, SLC12A8, SELP, CCL19, LAPTM4B, CEL, PPP2R2A, LRRC32, C1GALT1, BHMT2, GCNT1, MFAP1,
DNTTIP2, MFHAS1, RNPS1, TEX30, YES1, MANSC1, LMCD1, CSN2, FBLN5, CDH11, CYP7A1, F13B, EXOC6B, DRD1, CLEC1B, TFB2M, ZCCHC24, EPYC, F9, USP8, GAS1, OLFML1, UTP11, COL14A1, EHHADH,
AFM, DDHD2, PDGFRB, GUCY1A1, STS, TDO2, AMOTL2, KMT5B, CCDC25, ECM2, AZI2, TNFAIP8, ASPN, ABCC4, HTR2C, LIMA1, CRNKL1, MAP3K8, CCL21, CXCL2, C2orf68, AREG, TIMP3, RBPMS, HMGXB4,
NCOA3, SLIT2, MFAP5, FBXL4, FGF7, PHF20, THBS2, FBXO34, RASSF9, SPP2, TNFAIP6, DUSP7, IRAK3, STRN3, CRHBP, WAC, CYSLTR1, FPR1, RBBP8, RECK, TTC28, SLCO1B1, C2orf42, DOK5, GAREM1,
CCL11, APOOL, KCNJ15, ECT2, SPIN1, PTPRD, CXCL1, CYP4A11, MAP9, KIF26B, PDE1A, SVIL, RNF111, OPA1, LAMC2, KYAT3, GALNT1, WIPF2, SLC2A5, SHLD2, DCTN6, IL16, COL16A1, TMEM87A, CLINT1,
HGF, PITRM1, LRRC15, SMAD2, SLC10A1, SH3PXD2A, C1R, ANXA7, MICU1, CLDN10, SLC16A7, PRRC1, ALDH8A1, PIGK, SPARC, ZWINT, GYS2, SOCS5, ANKS1A, DYNC2LI1, CDC42EP3, YIPF4, SMG1, CRISPLD2, ZZZ3,
APOO, TNFSF4, EXTL2, SLC22A1, OGDHL, LIPC, PRDX4, RGL1, SCGB1D1, BMI1, FMO3, SNW1

Set: BRD-K48308783
